Set: Differentially Expressed Proteins In The Liver Of 6 Mon HD Q175 Mice Vs Q20 PXD005641
Species: Mus musculus
Database: Enrichr library HDSigDB Mouse 2021
Set type: gene signatures collected for Huntington's disease research
Resource: https://www.hdinhd.org/

Genes (642):
Abca3, Abhd10, Ablim3, Acbd3, Acin1, Acta2, Actc1, Adam10, Afdn, Ago2, Agpat1, Agps, Ahctf1, Akap13, Aldh7a1, Alg2, Als2, Als2cl, Ank2, Ankfy1, Ankrd40, Anxa6, Ap4e1, Ap5z1, Apex1,
Aplp2, Arfgef1, Arfip1, Arhgap1, Arhgap17, Arhgap5, Arhgef12, Arid1a, Arl3, Arl8b, Arpc5l, Arsk, Atg2a, Atg2b, Atg4b, Atp2b1, Atp2c1, Atp6v1g1, Atrx, Atxn10, Baiap2, Basp1, Bcam, Bcl2l1, Bet1l,
Bin1, Bin3, Birc6, Bloc1s2, Bmp2k, Brap, Bst2, C1rl, Cacybp, Calu, Canx, Capn7, Carmil1, Caskin2, Ccdc86, Ccpg1, Cct3, Cd163, Cd300lg, Cdc16, Cdc27, Cdc37, Cdc37l1, Cdc42ep4, Cdh1,
Cep290, Cfl1, Cfp, Cgnl1, Chchd1, Chchd2l2, Cisd2, Ckap5, Clasp2, Clec2f, Clic4, Clip1, Cluh, Cma1, Cnot7, Cog1, Commd10, Commd2, Cpd, Creld1, Crybg1, Csde1, Csk, Csnk2b, Cstf2t,
Ctdp1, Ctdsp1, Ctif, Ctnnd1, Ctrb1, Ctsf, Ctsz, Cul4b, Cwf19l1, Cyp2e1, Cyp4b1, Dag1, Daglb, Dbi, Dcaf5, Dcph1, Ddx17, Ddx18, Ddx19a, Ddx20, Ddx28, Ddx6, Denr, Depdc7, Dhcr7,
Dipk1a, Dnaaf5, Dnaja3, Dnajc16, Dnajc2, Dnajc3, Dnmt1, Dus3l, Dync1li1, Ecm1, Efl1, Eif1, Eif2ak2, Eif2b2, Eif4h, Eloa, Elp1, Elp4, Epb41l3, Epm2a, Erbin, Ercc4, Erp29, Exoc2, Exoc8,
Exosc10, Exosc7, F7, Faf2, Fam114a2, Fam135a, Fam13a, Farp1, Farp2, Fbll1, Fbln1, Fbxo3, Fgd6, Fhod1, Fkbp15, Flot2, Fn1, Fpgs, Fuca1, Fxr2, Gak, Galnt1, Gart, Gata4, Gatb,
Gba2, Gcc2, Gfra1, Gltp, Gm2a, Gmds, Gmps, Gnai2, Gnai3, Gnb1, Gnl3, Golga1, Golga3, Golga5, Golgb1, Golim4, Gopc, Gorasp2, Gphn, Gprin3, Gpsm1, Grb14, Gripap1, Grn, Gsta13,
Gtf2b, Gtf2h4, Gtf3c3, Gtpbp4, Gtpbp6, Habp4, Hccs, Heatr5b, Helz2, Higd1a, Hnrnpa2b1, Hnrnpm, Hook1, Hoxb2, Hs1bp3, Hspa1l, Hspa9, Htt, Hyal1, Icam1, Igf2bp2, Igfbp4, Igfbp7, Ighmbp2, Igsf8,
Il6st, Ilf3, Ints12, Ipo11, Ipo7, Irak4, Irf2bpl, Irgq, Isca2, Itch, Itga5, Itgb5, Itih4, Itpr2, Itsn1, Kank1, Kat7, Katna1, Katnip, Klhl25, Krtcap2, Kti12, Larp1, Larp4b, Lcat,
Lcp2, Lemd2, Lgals1, Lig1, Lims1, Llgl2, Lman1, Lmf1, Lmo7, Lpcat3, Lrg1, Lrrfip2, Lsr, Ltbr, Luc7l2, Lxn, Macf1, Magi3, Man2a1, Map3k20, Mapk1ip1l, Marchf5, Mark2, Mark3, Mars2,
Mbnl2, Mboat7, Mcfd2, Mcm2, Mcrip2, Mdc1, Me2, Med1, Med15, Med25, Men1, Metap2, Mfsd8, Mgam, Mia3, Mib1, Micu2, Mink1, Misp3, Mms19, Morc3, Mov10, Mpdz, Mprip, Mri1,
Mrpl38, Mrps21, Msh2, Msi2, Mta2, Mtmr6, Mtpap, Mybbp1a, Myh10, Myo5b, N4bp2, Nags, Nat10, Nbr1, Ncbp2, Nckap1, Ncoa2, Ndufb11b, Nectin1, Nedd1, Nedd4, Nek6, Nemp1, Nenf, Nfatc1,
Nfatc3, Nfix, Nfx1, Nfxl1, Nid2, Nol11, Nop10, Nosip, Nostrin, Npm1, Nsd3, Nsf, Ntmt1, Nudcd1, Nufip2, Numa1, Nup153, Nup188, Nup214, Nup93, Nvl, Ocln, Ogfr, Osbp, Otud4,
Otud6b, Pa2g4, Pacsin3, Pak2, Pak4, Pam16, Pank1, Parp14, Parp4, Parva, Patl1, Pawr, Paxx, Pbp2, Pcbp2, Pcdh1, Pcsk9, Pdap1, Pdcd6, Pdcl3, Pde12, Pde3b, Pde6d, Pdxdc1, Pes1,
Pfdn5, Pfkfb2, Pgam2, Pgk2, Phf3, Phpt1, Pigr, Pigs, Pik3c2a, Pkm, Pkn2, Pla2g12a, Pla2g12b, Plbd1, Plekhg3, Plg, Plod1, Pmm2, Pnkd, Pnn, Poglut1, Poldip3, Polr2a, Polr3c, Pon3,
Ppa1, Ppara, Ppfibp1, Ppihl, Ppp1r13b, Ppp1r21, Ppp4r2, Ppp6r1, Ppp6r2, Prmt9, Prnp, Pros1, Prrc2b, Psen2, Psip1, Psmd4, Psmd5, Psme4, Ptcd3, Ptpn21, Ptpn23, Ptpn3, Ptprf, Pum2, Pvalb,
R3hcc1, Rab12, Rab3il1, Rab3ip, Rab5a, Rad21, Rad23a, Rad50, Rai14, Ranbp1, Ranbp2, Ranbp3, Raph1, Rbm10, Rbm15, Rbm28, Rbm3, Rbm39, Rbm7, Rdh10, Rel, Retreg3, Rffl, Rhog, Ric8a,
Rilp, Rmc1, Rnf213, Romo1, Rpl12, Rps24, Rrs1, Rtn3, Rufy1, Rufy3, Saal1, Safb, Sbf1, Scamp2, Scarb1, Scarf1, Scfd1, Scrib, Scyl1, Sdhaf4, Sec16a, Sec16b, Sec24b, Sec24c, Selenoi,
Selenok, Selenoo, Selenos, Sephs1, Septin7, Serbp1, Serpina10, Set, Setd3, Sh3gl1, Sirt4, Skp1, Slc10a1, Slc16a10, Slc1a2, Slc22a1, Slc22a23, Slc26a1, Slc29a1, Slc29a3, Slc30a10, Slc38a3, Slc38a4, Slc39a14, Slc3a1,
Slc6a13, Slc9a1, Smarcd2, Smg1, Smndc1, Snap47, Snrnp40, Snrpd2, Snx17, Snx4, Sorbs1, Sorbs3, Spag9, Sptan1, Sptlc1, Srrm2, Srsf9, Srxn1, St6gal1, Stam, Stam2, Stard3, Stim2, Stk11, Stk38,
Ston2, Strn, Strn4, Stx12, Sugt1, Sun2, Svil, Sympk, Syne2, Synrg, Taf4, Taf6, Taf8, Tagln2, Tapt1, Tbc1d10a, Tbcc, Tbck, Tbrg4, Tcf25, Tcirg1, Tgm2, Thoc2l, Thrap3, Thumpd1,
Tiam2, Tigar, Timm17b, Tjp3, Tln2, Tlr2, Tm2d2, Tmem14c, Tmem42, Tmem63a, Tmt1b, Tmub2, Tnfaip1, Tnpo1, Tnpo3, Tnrc6b, Tom1l1, Tor1aip1, Tpcn1, Tra2b, Tram1, Trappc8, Trip11, Trip12, Trip6,
Trmt1, Trmt1l, Trmu, Trpm7, Tspan9, Tsr1, Tsr3, Tssc4, Tubgcp2, Tut7, Twf1, Txlna, Txnl4a, Ubap2l, Ube2f, Ube2o, Ube4b, Ubl7, Ubqln1, Ubqln2, Ubr1, Ubr3, Uchl3, Ufsp1, Ufsp2,
Upf2, Usp16, Usp24, Usp9x, Utp14a, Utrn, Uxt, Vcpip1, Virma, Vps13d, Vps25, Vps26b, Vps35l, Vrk3, Vsig4, Vti1b, Vwf, Wapl, Was, Wasf2, Wdr11, Wdr37, Wdr43, Wdr6, Wdr81,
Wtap, Wwp1, Ybx1, Yeats4, Ykt6, Ylpm1, Ythdf3, Zc3h11a, Zc3h12c, Zc3h7a, Zdhhc5, Zfpl1, Zmiz1, Zmynd11, Znrd2, Zranb2, Zzef1
